# Pbde-Exposed Unveils Pcg Intermediary GSE143260 1

Organism: Homo sapiens
Source: Enrichr library RNAseq Automatic GEO Signatures Human
Set type: genes differentially expressed between conditions of a GEO RNA-seq study

Up-regulated or higher (250):
ZNF148, ITPR2, BX004987.1, BLTP3B, SCYL2, PANK3, LNPEP, HLTF, SLC39A10, TMX3, GXYLT1, RALGAPA1, SUZ12, PHF20L1, RRM2B, ANLN, ARL5B, SLC16A7, BIRC6, ATP11B, PLCXD3, QSER1, IQGAP2, THUMPD1, CLIP1,
LMAN1, CLOCK, NHLRC2, PDS5A, POLK, ITGAV, TBC1D8B, ASCC3, PPP1R12A, ABCA12, MTREX, RANBP6, OTUD4, SULT1B1, CDC42BPA, LPGAT1, CUL4B, PBRM1, LYSMD3, APPL1, LRRK2, KNL1, AHCTF1, ARHGAP11A, TRIM2,
TRIM33, HECTD1, MIPOL1, ZNF28, PSD3, LARP4, BMPR2, CCAR1, PKN2, RLF, MYO6, ITGA1, ADAM9, PIK3R1, UTRN, MAP3K2, EDEM3, NKTR, SOS1, SKIC3, AKAP11, YES1, RPAP2, EXOC5, A1CF,
PPP4R3B, WASHC4, IFT80, ZNF644, KIDINS220, AADAC, PIK3C2A, TTC3, CYP2C9, RANBP2, REST, CEP97, HYCC1, UBXN4, PPIP5K2, ACSL4, MYSM1, STAG1, TASOR, CHST9, FIGN, ROS1, KIF5B, ASH1L, TUT7,
NCKAP1, RDX, ATR, GOLIM4, CAMSAP2, NRIP1, CFAP97, SMG1, MAPK6, C1GALT1, KITLG, UBR1, BBX, DNAJC10, TMTC3, MIB1, CEP170, MAN1A2, ANKRD50, NBEA, SREK1, HOOK3, DMXL1, RAB11FIP2, ALDOB,
DNAJC13, ZC3H12C, WRN, TMEM106B, OPA1, IL6ST, MKLN1, CREBRF, PTAR1, SECISBP2L, RICTOR, NBN, ZMYM4, SETX, SLC25A46, ARHGAP5, ATP13A3, LIFR, ZFYVE16, FCHO2, ACAP2, TRPM7, BRCA1, MARCHF7, KLHL24,
MAN2A1, UGT2B15, OSBPL8, CD2AP, SLC4A7, RBAK, EMB, CHIC1, FSTL5, XRN1, ARHGAP29, SCAF11, DMXL2, BACH1, FNDC3A, TASOR2, LPP, ATP11C, UTP14C, ABCD3, VPS13B, MYO5A, SOCS4, ICE2, LCOR,
FRYL, ATOSA, ATAD2, USO1, ATM, USP34, FKTN, ERBIN, LRRFIP1, ITSN2, GABPA, MYO9A, GEN1, SEMA3A, C5, RPS6KA3, LYST, KIF21A, AGL, DDX21, SNX13, ANKRD28, CEP350, UGT2B4, ZNF770,
ATP2B1, SMCHD1, NFAT5, PIKFYVE, UGT2A3, BPTF, ARFGEF1, UBA6, IPO7, DICER1, ZBTB38, PTPN11, TRAPPC8, ZNF507, GALNT5, USP8, UBR3, ZNF680, SMARCAD1, PHC3, CUL5, VPS13C, LMBRD2, HSPA4L, TNRC6A,
IREB2, TOP2A, NEDD4, MPHOSPH9, CP, ICE1, APOB, SHPRH, ACADSB, EIF2AK2, TAOK1, USP32P1, NUFIP2, MBNL2, ZNF12, TET2, ABCA5, CYP3A4, CPLANE1, F13B, PJA2, CDK6, FNBP1L, UFL1, USP25

Down-regulated or lower (250):
ACTA2, ACTG1, ADGRE5, ADM, ADORA1, AHCY, AKR7A2, ALYREF, ANKRD54, ANP32B, ANXA8L1, AP2M1, APOBEC3B, ARPC1A, ARPC4, ASF1B, ATF3, ATF5, ATP13A2, BBC3, BCAP31, BCL2L1, BIRC5, BLCAP, BRMS1,
C1orf122, C1QL1, C8orf33, CAMK2N2, CARHSP1, CAVIN1, CCDC3, CCDC85B, CD2BP2, CD81, CD82, CD99L2, CDCA5, CDIPT, CDK2AP2, CDK5, CDKN1A, CDKN2C, CERS4, CERS5, CLEC3B, CLPTM1L, CLTB, CNIH2, CNP,
CNPPD1, CREB3, CRYAB, CSNK2B, CTD-2369P2.12, CTSF, CX3CL1, CXXC5, CYB5R1, DDAH2, DEAF1, DEPP1, DGUOK, DHRS2, DNAJB2, DUSP23, DYNC2I2, EEF1G, EGLN3, EMD, EMP3, EPHB6, EPOP, EXOSC6, FCRLA,
FIBP, FKBPL, FOLR1, FSTL3, FUS, GMPR, GNB2, GNL1, GPANK1, H1-0, H1-10, H1-2, H2AC18, H2AC6, H2AX, H2BC11, H2BC12, H2BC12L, H4C9, HDAC5, HERPUD1, HLA-A, HLA-B, HLA-C, HLA-E,
HMGN2, HOMER3, HSPA2, HTRA1, ID1, ID3, IER2, IGFBP3, IGFBP4, IMPDH2, INPP5D, INPP5K, IRF2BP1, JPT1, JUP, KCTD2, KLHDC3, KRT18, KRT19, KRT8, LAPTM4A, LAPTM5, LCMT1, LDAF1, LMCD1,
LMNA, LPCAT1, LRRC47, LUZP6, LY6E, MAD2L2, MAGEA1, MAGED1, MAGED4B, MAGEF1, MAP1LC3A, MARCKS, MARCKSL1, MAX, MBOAT7, MEPCE, MICA, MICALL2, MMP24OS, MMP28, MTRNR2L10, MTRNR2L11, MTRNR2L6, MXRA7, MYOM2,
NAB2, NARF, NCF2, NDRG1, NECTIN4, NFKBIE, NGRN, NRM, NUDC, NXN, OAZ2, ODC1, OLFML2A, ORMDL3, OTUD5, PAF1, PAGR1, PHLDB1, PIGQ, PIH1D1, PITHD1, PLA2G15, PMVK, POMZP3, PPP1CA,
PQBP1, PRCC, PRKCZ, PRPF6, PSMC1P5, PTMA, PTMS, PTPA, PTTG1IP, RAB37, RANGAP1, RASSF1, RETREG3, RHBDD2, RIPK4, RNF25, RPL3P4, RRAD, RUBCN, SAP30BP, SCARA3, SEMA6B, SERTAD1, SERTAD3, SESN2,
SFN, SH3BP5L, SLC10A3, SLC44A2, SLC75A1, SLC7A7, SNRPN, SOD3, SPARC, SPTB, SRSF9, SSU72, STING1, STMN1, STX5, SUMO3, TADA3, TAX1BP3, TBCB, TBL2, TGFB1, TIPE1, TLNRD1, TMBIM1, TMEM115,
TMEM158, TMEM203, TMEM40, TMEM9, TMEM98, TNFSF9, TRIM28, TRNP1, TSPAN3, TUBA1B, TUBB, TUBB2A, TUSC2, UBALD2, UBE2D2, UBE2Z, UBTD1, UPK3B, USP11, VASP, VOPP1, VPS4A, WIPI2, XRCC6, XTBD1

Study: GSE143260
